PTEN Deletion human GSE6263 sample 2960
Homo sapiens, Enrichr library Gene Perturbations from GEO

Study: GSE6263
Set type: genes differentially expressed after knockdown, knockout, mutation or overexpression of the named gene
Resource: http://www.ncbi.nlm.nih.gov/geo/

Up-regulated or higher (282):
ACAT1 ACSL5 ADIRF ADM ANP32B ANXA10 AP2M1 APEX1 ARF1 ARL6IP1 ASF1B ASPM ATF4 ATRAID BAG6 BANF1 BIRC5 BLOC1S5 BUB1B BUB3 CBX1 CCNB1 CCNB2 CCT5 CD63
CD81 CDC20 CDCA8 CDIPT CDK2AP1 CDK4 CDK5RAP3 CFL1 CKS1B CKS2 CLDND1 CNBP COPZ1 COX8A CPOX CRIP1 CSNK2B CST6 CTCFL CUTA CYC1 DDX39A DDX39B DEK DSP
DUT ECI1 EEF1A2 EEF1B2 EEF2 EIF4B EIF5A ENC1 FAM89B FAU FBL FEN1 FXR1 GAS6 GLG1 GNAS GNG5 GPI GPX1 GPX4 GSTO1 GSTP1 H1-0 H1-10 H2AX
H2AZ1 H2AZ2 H3-3B H3P6 H4C3 HDAC1 HINT1 HMGB1 HMGB2 HMGB3 HMGN2 HMMR HNRNPA0 HNRNPA1 HNRNPA2B1 HNRNPA3 HNRNPAB HNRNPF HNRNPM HOXA9 HSD17B11 HSPH1 ID1 ID2 ID3
ILF2 IMMT ISYNA1 ITGB4 JTB KDM1A KLF4 KLHDC2 LASP1 LGALS3 LOC100505584 LSM4 LTA4H LTBP3 LY6E MALL MARCKSL1 MCM2 MCM3 MCM5 MCM6 MCM7 MSX1 MT1E MT1F
MT1G MT1HL1 MT1X MT2A MTCH1 MYC MZT2A NARF NCAPD2 NDUFS6 NME1-NME2 NONO NOP53 NPTN NQO1 NUCKS1 NUP107 NUP85 NUSAP1 NUTF2 ODC1 P4HB PALLD PBK PCBP1
PCLAF PDE4B PDIA3 PERP PI4KAP1 PIMREG PLK1 PLP2 PNRC2 PPP4C PRC1 PRKACB PRMT1 PRPF19 PTENP1 PTMA PTMAP5 PTTG1 PUF60 QARS RAC1 RACGAP1 RAD21 RANBP1 RBBP4
RBBP7 RBMX RBP1 RGS2 RNASEH2A RPA3 RPF1 RPL10A RPL11 RPL12 RPL13 RPL13A RPL13AP6 RPL14 RPL15 RPL18 RPL18AP3 RPL28 RPL29 RPL3 RPL31 RPL32 RPL36 RPL36A RPL38
RPL39 RPL4 RPL5 RPL7A RPL8 RPL9 RPLP1 RPS12 RPS14P3 RPS15 RPS16 RPS18 RPS19 RPS24 RPS28 RPS29 RPS3 RPS3A RPS4Y1 RPS6 RPS8 RPS9 RPSA RTN3 S100A10
S100A4 SAT1 SCG2 SDHA SDHAP1 SEM1 SERPINE2 SET SFPQ SLBP SLC25A6 SLC38A2 SNHG32 SNRPA SNRPB SNRPD2 SNRPF SPDL1 SRSF2 SRSF3 SRSF6 STARD7 SUMO2 SUPT16H TCEA1
TCF7L2 TENT4A TGIF1 TK1 TMBIM6 TMEM258 TMSB10 TMSB15A TOMM6 TPD52L2 TPI1 TRAP1 TRIB1 TRIM28 TRIP13 TRMT5 TROAP TSC22D1 TYMS UBA1 UBA52 UBB UBE2C UBE2S UBE2Z
VPS51 VTI1B WASHC3 XPO1 YBX1 ZDHHC6 ZNF207

Down-regulated or lower (318):
PMAIP1, PHLDA2, COXFA4, PSMB4, CDH3, KRT19, UQCRC2, EIF4H, FDXR, GADD45A, RPLP0P6, PABPC1, TMEM9B, DUSP5, PRDX4, UCHL3, NDUFB3, ALDH1A3, PGM1, PSMB2, SMURF2, ENOPH1, HSPA8, ATP5MF, C1QBP,
EIF3D, CRELD2, NPM1, ALDOA, RPS20, RPL34, ACTN1, ZMPSTE24, RDH11, HIGD1A, VAPA, MRPL39, TUFM, WSB2, PSMB5, SSBP1, PSMB3, EIF2S1, DLD, UQCR11, FTH1, MTCH2, KPNA2, COTL1, PLK2,
MRPL33, ANXA3, OAT, NDUFAB1, RAB5IF, CLIC1, SFN, CAPN2, METTL9, POLR2G, ALDH2, ATP5PO, NGRN, PROCR, INTS13, TNFRSF12A, PSAP, GCSHP5, NOMO2, PFN1, EEF1D, MRPS30, ASCC3, DBI, PTGES3,
RAC2, LPAR1, ECI2, FAM162A, CCNG1, ERH, ATP5MG, TAF10, FXYD5, RPL36AL, DNAJB1, UQCRC1, CS, PRDX1, CCT8, AP3S1, NDUFB4, PPA1, HSPE1, LAPTM4B, HSPA5, HLA-C, YWHAZ, BTG3, RPL35,
TUBA1B, PSMB7, PPP1R14B, ARL6IP5, RPS13, DDB2, NARS1, TSLIG3A, VAMP8, MRPL18, AMZ2, COX7C, ARF4, RAB11A, CAV2, ATXN10, MRPL3, TRIAP1, RPS27L, UBE2D3, SUB1, RHOD, HK1, NUCLEOLIN, PSME1,
ACOT13, PSME2, CXADR, TMEM126B, GHITM, LGALS1, KARS1, CORO1C, COX6A1, CTNNAL1, VDAC1, RPS27A, NDUFB8, PDCD6IP, KRT10, ACTG1, KLK6, GBE1, LYRM1, ACTR3, RPS2, TRAPPC4, KRT8, CCNC, CAPZA1,
COX6C, PFKP, FTSJ3, EPHA2, NBPF15, ZNF593, NDUFA3, MAT2B, TFRC, RPL27, MMADHC, CCT3, RHOC, SERPINB5, LIMA1, EIF6, ANXA1, HSPA4L, HLA-A, PSMD6, HMGN3, IFITM2, PSMA6, DAD1, SOX9,
TPD52L1, RBBP8, STRAP, TUBB6, ATP5MJ, EIF3K, TP53I3, BEX3, RPS23, DDIT4, FABP5, TNFRSF21, HIF1A, ADAM9, RPL6, TIGAR, SERF2, EEF1A1, EIF2B2, ATP5F1C, SEC31A, RTRAF, FAT1, PSMA4, TIMM17A,
POMP, PKM, ATP5F1E, SLIRP, RPL41, COX7A2, PFN2, UQCRB, IFITM3, MCTS1, CKB, IFI30, SNX3, LDHB, PMPCB, PSMC1, ACTR10, PSMA3, CPA4, RTEL1, HLA-B, FTL, VDAC2, HSD17B10, UQCRQ,
UQCRFS1, NDUFB2, SEC61B, CYB5B, GDF15, RLIM, SRM, SARS1, ATP5PF, HSPB1, SMG1P2, TXN, HSP90AA1, ATP5PB, ATP5MC1, MAPK6, COMMD8, PDIA6, ANXA2, DYNLT1, COX6B1, TXNRD1, IER3, RPL23, CIAO2B,
SYNGR2, IMPA1, BLVRB, MXRA7, ABCE1, MKNK2, ARPC1A, ISG15, TOB1, UFC1, PSMD12, TMA7, FTH1P5, TM9SF2, BZW2, PYGL, ARHGAP29, REXO2, ATP6V1F, YWHAQ, CRABP2, SEC31B, RPL7, TENT5A, B2M,
EIF3E, TARS1, MRPS17, EIF3I, HSPA4, NDUFA9, SEC61G, PLAU, GOT2, STK39, NBPF14, S100A14, PTPRO, ANXA2P2, S100A6, RTN4, LGALS3BP, MRPL42, NDUFA1, GPN3, EZR, ANXA6, GAPDH, ARCN1, ATP5MC3,
CYCS, PSMA5, SDC4, YBX3, CDKN1A, SERBP1, NDUFB5, PGK1, PDGFC, CHST15, PGAM1, COX7B, RPL10, SRP19, COPS4, RPL21, S100A11, UQCC1
